Set: CPC010 A549 6H-BRD-K28916077-10.0
Species: Homo sapiens
Database: Enrichr library LINCS L1000 Chem Pert
Set type: genes differentially expressed after treatment with a drug or compound
Resource: https://clue.io/

Up-regulated or higher (114):
ADRA2A GPR107 H4C4 ALDH18A1 IGFBP1 HAVCR1 TRIM13 IL16 EPS8 RNPS1 PRPF18 CNOT8 DTNA WASHC3 ARHGAP33 GPR22 AQP1 ADAMTS7 CCKBR TCP10L3 CAV2 HEMK1 CACNG5 EN1 ATP11A
ICAM3 ZNF91 ADAM11 CAPN10 NKAPD1 PMPCA ANXA11 FAIM FBXL12 CD84 JPT2 HTR5A ESR1 REEP5 IGFBP2 KCNQ1 BTBD2 NPY LAP3 ZNF33B BAP1 ARSD P4HTM AMDHD2 HNF4G
ADD3 ATP2B3 UTP14A PPP1CA RPP38 PSMB10 ADSL CCR9 IQCC CD44 BTNL2 NOS3 NPRL3 CALU BCLAF1 COPS3 EPHX2 ABCA5 CARMIL1 CREB3L1 ZNF83 C11orf71 MAP2K2 HOMER2 AP2S1
AK2 APBA1 TAF4 ANK2 CACNG4 ITGA4 NBR1 FAM149B1 DUSP5 ITGB3 CA14 IL22RA1 PNLIPRP2 MTMR7 PRCP ALX3 ADRA2B ST3GAL6 ARHGAP35 CPD TLCD3A UBE2C COPZ2 DDX31 GZMB
NOTCH1 ADH5 APOE CCHCR1 CHD8 PLCE1 CEP76 CEP72 UBQLN2 ATG9A COL4A3 CCDC59 ZNF821 NR2F6

Down-regulated or lower (62):
APOC4, DLK2, CAPN1, RAB27A, APOOL, CDK6, PODXL, PIK3R4, RPL31, AK2, ABCC6, SFRP1, H2AC11, CLN3, B4GALT7, MAMLD1, UBE2J1, SOX11, BRCA1, GNG5, RACK1, TCTN3, BRD4, PLXNA1, RPL18,
C2CD2, KAZN, ASGR2, IL13RA1, CHN2, BRCA2, ADK, CD81, COPB2, CLN5, PPP1R14B, SLC30A10, TOR1A, MBNL2, SSTR3, TFDP1, BAHCC1, CASKIN2, ZNF329, CRTC3, DNMT1, SNAPC3, CTTN, EP300, SLC22A1,
C6orf62, C2orf72, C14orf93, VIPAS39, SLC38A7, CEND1, CALR, ITSN1, ANKRD12, SDHB, GNAS, ENPP1
